Citalopram (hydrobromide)_SNU-423
Homo sapiens, Harmonizome dataset Tahoe Therapeutics Tahoe 100M Perturbation Atlas

Citalopram (hydrobromide) perturbation in SNU-423 cell line (Tahoe Therapeutics)

Set type: drug perturbation
Association: gene-drug perturbation associations by differential expression of gene following drug perturbation
Measurement: gene expression by RNA-seq

Increased expression (100):
- FN1 (fibronectin 1)
- NAMPT (nicotinamide phosphoribosyltransferase)
- SOD2 (superoxide dismutase 2)
- DCBLD2 (discoidin, CUB and LCCL domain containing 2)
- BICC1 (BicC family RNA binding protein 1)
- HIF1A (hypoxia inducible factor 1 subunit alpha)
- EXT1 (exostosin glycosyltransferase 1)
- ELL2 (elongation factor for RNA polymerase II 2)
- PHLDB2 (pleckstrin homology like domain family B member 2)
- VCAN (versican)
- MYH9 (myosin heavy chain 9)
- IGFBP3 (insulin like growth factor binding protein 3)
- ITGB1 (integrin subunit beta 1)
- FNDC3B (fibronectin type III domain containing 3B)
- DST (dystonin)
- ZMYND8 (zinc finger MYND-type containing 8)
- MKI67 (marker of proliferation Ki-67)
- EDIL3 (EGF like and discoidin domains 3)
- AKAP12 (A-kinase anchoring protein 12)
- ANLN (anillin, actin binding protein)
- GLIS3 (GLIS family zinc finger 3)
- SMAD3 (SMAD family member 3)
- USP9X (ubiquitin specific peptidase 9 X-linked)
- P4HA2 (prolyl 4-hydroxylase subunit alpha 2)
- EEF2 (eukaryotic translation elongation factor 2)
- PAPPA (pappalysin 1)
- THBS1 (thrombospondin 1)
- RAI14 (retinoic acid induced 14)
- IGFN1 (immunoglobulin like and fibronectin type III domain containing 1)
- TFPI (tissue factor pathway inhibitor)
- DIAPH3 (diaphanous related formin 3)
- PTPN12 (protein tyrosine phosphatase non-receptor type 12)
- CASK (calcium/calmodulin dependent serine protein kinase)
- SPTBN1 (spectrin beta, non-erythrocytic 1)
- P4HA1 (prolyl 4-hydroxylase subunit alpha 1)
- VCL (vinculin)
- ZBTB38 (zinc finger and BTB domain containing 38)
- KYNU (kynureninase)
- PARP14 (poly(ADP-ribose) polymerase family member 14)
- OSMR (oncostatin M receptor)
- TOP2A (DNA topoisomerase II alpha)
- PALM2AKAP2 (PALM2 and AKAP2 fusion)
- TPM4 (tropomyosin 4)
- DENND5A (DENN domain containing 5A)
- IGF2BP3 (insulin like growth factor 2 mRNA binding protein 3)
- NR3C1 (nuclear receptor subfamily 3 group C member 1)
- HLA-E (major histocompatibility complex, class I, E)
- FOXP1 (forkhead box P1)
- DCBLD1 (discoidin, CUB and LCCL domain containing 1)
- TNIP1 (TNFAIP3 interacting protein 1)
- TANC2 (tetratricopeptide repeat, ankyrin repeat and coiled-coil containing 2)
- CENPF (centromere protein F)
- LRRC7 (leucine rich repeat containing 7)
- NRP1 (neuropilin 1)
- AFDN (afadin, adherens junction formation factor)
- UGCG (UDP-glucose ceramide glucosyltransferase)
- CUL4B (cullin 4B)
- EHBP1 (EH domain binding protein 1)
- ARL6IP1 (ARL6 interacting reticulophagy regulator 1)
- TRIP12 (thyroid hormone receptor interactor 12)
- ABCA1 (ATP binding cassette subfamily A member 1)
- HUWE1 (HECT, UBA and WWE domain containing E3 ubiquitin protein ligase 1)
- NHS (NHS actin remodeling regulator)
- SBF2 (SET binding factor 2)
- PLOD2 (procollagen-lysine,2-oxoglutarate 5-dioxygenase 2)
- RBM39 (RNA binding motif protein 39)
- MICAL2 (microtubule associated monooxygenase, calponin and LIM domain containing 2)
- SERINC1 (serine incorporator 1)
- CDK17 (cyclin dependent kinase 17)
- ATP13A3 (ATPase 13A3)
- CSDE1 (cold shock domain containing E1)
- TXNRD1 (thioredoxin reductase 1)
- BRWD3 (bromodomain and WD repeat domain containing 3)
- LPP (LIM domain containing preferred translocation partner in lipoma)
- ITCH (itchy E3 ubiquitin protein ligase)
- KLF7 (KLF transcription factor 7)
- BCLAF1 (BCL2 associated transcription factor 1)
- ZFAND3 (zinc finger AN1-type containing 3)
- ANKRD28 (ankyrin repeat domain 28)
- GAS2L3 (growth arrest specific 2 like 3)
- NUP153 (nucleoporin 153)
- INHBA (inhibin subunit beta A)
- SUPT3H (SPT3 homolog, SAGA and STAGA complex component)
- CLIC4 (CLIC family member 4)
- AFF4 (ALF transcription elongation factor 4)
- HNRNPU (heterogeneous nuclear ribonucleoprotein U)
- ASPM (assembly factor for spindle microtubules)
- BCAR3 (BCAR3 adaptor protein, NSP family member)
- RRAS2 (RAS related 2)
- AHNAK (AHNAK nucleoprotein)
- MX1 (MX dynamin like GTPase 1)
- RUNX2 (RUNX family transcription factor 2)
- THOC2 (THO complex subunit 2)
- STAT1 (signal transducer and activator of transcription 1)
- TOX2 (TOX high mobility group box family member 2)
- OGA (O-GlcNAcase)
- ACSL4 (acyl-CoA synthetase long chain family member 4)
- NFKBIZ (NFKB inhibitor zeta)
- KIF4A (kinesin family member 4A)
- RTN4 (reticulon 4)

Decreased expression (100):
- GAPDH (glyceraldehyde-3-phosphate dehydrogenase)
- FTL (ferritin light chain)
- TMSB10 (thymosin beta 10)
- VIM (vimentin)
- HLA-B (major histocompatibility complex, class I, B)
- MT2A (metallothionein 2A)
- RPS6 (ribosomal protein S6)
- MARCKS (myristoylated alanine rich protein kinase C substrate)
- KCNMA1 (potassium calcium-activated channel subfamily M alpha 1)
- IER3 (immediate early response 3)
- HSP90AA1 (heat shock protein 90 alpha family class A member 1)
- TRIO (trio Rho guanine nucleotide exchange factor)
- AGAP1 (ArfGAP with GTPase domain, ankyrin repeat and PH domain 1)
- SPARC (secreted protein acidic and cysteine rich)
- RAB7A (RAB7A, member RAS oncogene family)
- RPLP2 (ribosomal protein lateral stalk subunit P2)
- TPT1 (tumor protein, translationally-controlled 1)
- RPLP1 (ribosomal protein lateral stalk subunit P1)
- IQCJ-SCHIP1 (IQCJ-SCHIP1 readthrough)
- RPS23 (ribosomal protein S23)
- RPS19 (ribosomal protein S19)
- NDRG1 (N-myc downstream regulated 1)
- RPS12 (ribosomal protein S12)
- MAGI2 (membrane associated guanylate kinase, WW and PDZ domain containing 2)
- SQSTM1 (sequestosome 1)
- RPL23 (ribosomal protein L23)
- RPL37A (ribosomal protein L37a)
- RPS8 (ribosomal protein S8)
- RPL35A (ribosomal protein L35a)
- RPL9 (ribosomal protein L9)
- RPS24 (ribosomal protein S24)
- INTS6 (integrator complex subunit 6)
- RPS21 (ribosomal protein S21)
- ACTG1 (actin gamma 1)
- B2M (beta-2-microglobulin)
- RPS3 (ribosomal protein S3)
- TIMP2 (TIMP metallopeptidase inhibitor 2)
- RPL11 (ribosomal protein L11)
- ASPH (aspartate beta-hydroxylase)
- RPL5 (ribosomal protein L5)
- RPL12 (ribosomal protein L12)
- RPL28 (ribosomal protein L28)
- CDH13 (cadherin 13)
- RPL7A (ribosomal protein L7a)
- HLA-A (major histocompatibility complex, class I, A)
- RPL19 (ribosomal protein L19)
- PKM (pyruvate kinase M1/2)
- ANXA2 (annexin A2)
- RPS4X (ribosomal protein S4 X-linked)
- RPL35 (ribosomal protein L35)
- ZSWIM6 (zinc finger SWIM-type containing 6)
- RPL36 (ribosomal protein L36)
- RPL26 (ribosomal protein L26)
- HMGA2 (high mobility group AT-hook 2)
- HMGA1 (high mobility group AT-hook 1)
- MYOF (myoferlin)
- RPS13 (ribosomal protein S13)
- RPS10 (ribosomal protein S10)
- LOC112694756 (uncharaterized LOC112694756)
- S100A9 (S100 calcium binding protein A9)
- NAP1L1 (nucleosome assembly protein 1 like 1)
- RPS29 (ribosomal protein S29)
- NEDD4L (NEDD4 like E3 ubiquitin protein ligase)
- RPS14 (ribosomal protein S14)
- HDAC9 (histone deacetylase 9)
- IMMP2L (inner mitochondrial membrane peptidase subunit 2)
- ZFP36L1 (ZFP36 like 1 zinc finger CCCH-type)
- RPL31 (ribosomal protein L31)
- DTNA (dystrobrevin alpha)
- RPLP0 (ribosomal protein lateral stalk subunit P0)
- HSP90B1 (heat shock protein 90 beta family member 1)
- ENO1 (enolase 1)
- TMEM132D (transmembrane protein 132D)
- RPS25 (ribosomal protein S25)
- RPL32 (ribosomal protein L32)
- RND3 (Rho family GTPase 3)
- SLC35F3 (solute carrier family 35 member F3)
- CTSD (cathepsin D)
- ICAM1 (intercellular adhesion molecule 1)
- GOLGA4 (golgin A4)
- RPS27A (ribosomal protein S27a)
- PLIN2 (perilipin 2)
- ABL2 (ABL proto-oncogene 2, non-receptor tyrosine kinase)
- RPS20 (ribosomal protein S20)
- SEPTIN9 (septin 9)
- P4HB (prolyl 4-hydroxylase subunit beta)
- RPL27A (ribosomal protein L27a)
- RPS27 (ribosomal protein S27)
- RBCK1 (RANBP2-type and C3HC4-type zinc finger containing 1)
- EIF4A1 (eukaryotic translation initiation factor 4A1)
- RPS17 (ribosomal protein S17)
- ZMIZ1 (zinc finger MIZ-type containing 1)
- ANKRD12 (ankyrin repeat domain 12)
- LDHA (lactate dehydrogenase A)
- EIF1 (eukaryotic translation initiation factor 1)
- RPL10A (ribosomal protein L10a)
- IFITM3 (interferon induced transmembrane protein 3)
- IRS2 (insulin receptor substrate 2)
- SDK1 (sidekick cell adhesion molecule 1)
- WWOX (WW domain containing oxidoreductase)
